Organism: Rattus norvegicus
Source: Enrichr library TG GATES 2020
Set type: genes differentially expressed in rat or human cells and tissues after a compound
Resource: https://toxico.nibiohn.go.jp/english/

Genes (56):
Cemip2, S100a6, Ppp1r3b, Dab2, Dnajb9, Cmpk2, Msmo1, Isg20, Cisd2, Sqle, Irs2, Eif4ebp3, Kcnk5, Hspa1a, Nfkbiz, Slc35c2, Arhgap24, Pdk4, Slc43a1, Asns, Mapkapk3, Olr59, Zmiz2, Col1a1, Mvd,
Ihh, Cdc42ep3, Meox2, LOC100912602, Rgs16, Dnajc12, Arhgef3, Mybl1, Traf6, Tram1, Comp, Inhba, Irx1, Bcl2l11, Tnfsf13, Idi1, Xiap, Gzma, Col8a1, Eif1a, Tnfaip8l1, Hsd17b7, Ly6e, Nampt, Ramac,
Exph5, Acat2, Slbp, Ddx60, Sigmar1, Abcg8

Gene list: 3hr captopril
